Organism: Mus musculus
Source: Enrichr library RNAseq Automatic GEO Signatures Mouse
Set type: genes differentially expressed between conditions of a GEO RNA-seq study

Up-regulated or higher (250):
Spon1, Rpl10a-ps1, Cyp2c70, Rpl4, Mpped2, Ccl24, Erp27, Gm10275, Cyp2c39, Nit2, Amy1, Ano10, Csrp3, Rbm3, Fcgr3, Sult2a6, Pla2g7, 1700067K01Rik, Slc13a3, Hao2, Gna14, Fabp4, Nthl1, Nrn1, Trib2,
9030619P08Rik, Rhoj, Gstm2, Cyp2a22, Hexb, Wfdc15b, Dpep1, Fabp5, Rab40b, Ifi205, Csf1, Sult2a2, Orc5, Plpp1, Cpq, Lratd2, Fabp12, Fabp7, Cx3cr1, BC029722, Rpl36a-ps2, Cab39l, Fcna, Acnat2, Nupr1,
Scn5a, Iyd, Sult2a5, Dcdc2a, Fam167a, Elapor2, Ildr2, Slc6a13, Itih1, Slc10a3, St6galnac3, Adam11, Sorcs3, Sult1d1, Ccnjl, Tspan8, Gm38392, Gpx3, Sult1e1, Esrrb, Arpp19, Gm15375, Kirrel3, Rps7-ps3, Sgsm2,
Ahsg, Creb5, Bche, Cib2, Rps3a1, Eif3e, Ube2e2, Cyp2c40, Pm20d1, As3mt, Lilra5, C4bp, Fndc4, Mt1, Slc17a1, Shmt1, Cyp2g1, Cyp3a16, Mt2, Lox, Nsg1, Dpys, Hamp2, RP23-41B18.5, Itih2,
Pls1, Gm15500, Mat1a, Asb4, Gulo, Rnf149, Pwwp4c, Ogfrl1, Pdlim1, Trex2, Fam110b, Enoph1, Nqo1, Gprc5a, Hdhd3, Cyp2c69, Plscr2, Jaml, Ly6f, Gm9726, Diaph1, Cyp2c37, Pla1a, Rbp1, F2,
Ly6c1, Myom3, Ugt2b37, Slc22a26, Eva1c, Gstm3, Spp2, Adamts4, Tcf7, Col4a1, Etv5, Depdc7, Gstt3, Cyp2c54, Rgn, Alox5ap, Bin3, Sectm1b, Entpd1, Shisa9, Cyp2c55, Tmod4, Jdp2, Tcim, Klra2,
Aldh16a1, Pon1, Nt5e, Galk2, Agt, Mustn1, Cyp2a12, Slc50a1, Ntrk2, Cyp2c68, Mmp9, Scube3, Sult1a1, Cp, Slc1a4, Papss1, Fancc, Serpinc1, Prps1, BC021614, Eef1a1, Lrtm1, Akr1c6, Slc18a1, Pygl,
Ihh, Cyp3a57, Chic1, Pef1, Plekhh1, Rmdn2, Cyp2c29, Ttc13, Metrn, Irf5, Plppr1, Ly6a, Cd81, Ces1c, Greb1, Nsmf, Habp2, Nostrin, Fcgr4, Gstm5, Cdx4, Cnp, Cyp2c50, Fetub, Adamdec1,
Kbtbd13, Angptl3, Fhit, Cntn2, Cyp17a1, Gpd1, Rpl15-ps3, Sdc2, Gpld1, Igfbpl1, Gstm1, Rnd2, Cdo1, Lpl, Akr1d1, Akr1c20, Thnsl2, Gm5148, Gm5108, Glipr2, Ptpro, Atp6v0d2, Ccdc157, Cyp3a63-ps, Prob1,
Dmgdh, Nptx1, Rpl7, Smc1b, Hexa, Sult2a1, Emc10, AC152063.15, Cyp3a41b, Tuba8, Ugt1a10, Gckr, Cyp3a44, Ugt3a2, Col4a2, Lect2, Snx12, Tchh, Cyp3a41a, Tox2, Ank, Rhbg, Dgkg, Htatip2, Pwwp4d

Down-regulated or lower (250):
2900026A02Rik, Abcb1b, Abhd6, Abi3bp, Acaa1b, Acat1, Ache, Ackr4, Acot1, Acox1, Acsm3, Adamts13, Adcy3, Adgrl3, Akap1, Angptl4, Ankrd29, Apoc2, Arel1, Arhgap44, Arih1, Arl6ip1, Arsa, Aspg, Ass1,
Atoh8, Atp6-ps, Atp9a, Atrnl1, Baiap2l1, Bbof1, Bik, Bmp6, Camp, Cbfa2t3, Ccbe1, Cdh1, Ces1e, Ces4a, Chdh, Chpt1, Cidec, Clec2h, Clstn3, Cmtm4, Cog4, Col14a1, Cox7a1, Cpt2, Cpxm1,
Crat, Creb3l3, Crlf2, Ctse, Cyb561a3, Cyp2u1, Cyp46a1, Cyp4a14, Cyp4a32, Cyp4b1, Ddt, Decr1, Decr2, Dhx38, Dlst, Dnmbp, Dpy19l3, Dpyd, Ech1, Efna5, Elovl2, Emc1, Ephx2, Etnppl, Fabp1,
Fads3, Fbp1, Fgd6, Fhip1b, Fitm2, Furin, Fzd5, Gal3st1, Galnt15, Gata5, Gcat, Gcnt4, Ghitm, Gm4956, Gna12, Gnai1, Golm2, Gosr1, Gpx6, Gsg1l, Gstt2, Gys2, H2-Q10, H2-Q7, Hadhb,
Hamp, Hectd1, Helb, Hsd17b11, Hsd17b4, Hsd17b6, Hsdl2, Hspb1, Id1, Igfbp2, Igha, Ighg2c, Ighv9-3, Igkv1-110, Igkv8-30, Il17rb, Il17rc, Inpp4a, Inppl1, Itga10, Jam3, Jchain, Kcnk10, Kdm5c, Kif21a,
Lama3, Ldah, Ldhb, Ldhd, Lgals4, Lpcat3, Lrp2, Lrp4, Lrrc74b, Ltbp4, Ltf, Lysmd1, Mapk15, Marveld3, Mbd6, Med1, Meig1, Mn1, Msrb3, mt-Cytb, mt-Nd4l, Mxd1, Myo10, Ngp, Sf1,
Nt5dc2, Ntrk1, Nup62cl, Odad3, Olfm2, Opa1, Oplah, Osbpl3, Papln, Pdp2, Peg3, Pex11a, Pex6, Pigo, Pigq, Pla2r1, Plce1, Plekha6, Plin2, Plin4, Pmepa1, Podn, Ppef1, Proca1, Prrg4,
Prxl2b, Ptprt, Pyroxd2, Rab34, Rap1gap, Reck, Rere, Retsat, Ripor3, Rnf24, Rnf44, Rogdi, Rtf2, Rufy4, Sbno1, Scd4, Scnm1, Scnn1a, Sdha, Sdhd, Sec14l4, Sel1l3, Sema5b, Serinc2, Serpina7,
Serpine2, Setdb1, Sfxn1, Siglech, Sipa1l3, Slc13a4, Slc22a5, Slc25a34, Slc25a42, Slc35e3, Slc35f2, Slc45a4, Slc6a21, Smad7, Smad9, Spaca6, Spns1, Stox2, Stx16, Sulf2, Sycp3, Tbc1d8, Tbx6, Tiam1, Tiam2,
Timp3, Tmcc3, Tmem161b, Tmem41a, Tmem79, Tmtc2, Tnnc1, Tnxb, Tomm40l, Tpm2, Trib3, Trip4, Tspo, Ube4b, Vcam1, Vnn1, Vwa8, Wdr93, Wfdc2, Whrn, Zdhhc2, Zfp282, Zfp746, Zfp783, Zfp811

Set: Effect Bmal1 Post-Natal Time-Series GSE70497 1
Study: GSE70497
